# CPC018 HT29 6H-geldanamycin-10.0

Organism: Homo sapiens
Source: Enrichr library LINCS L1000 Chem Pert
Set type: genes differentially expressed after treatment with a drug or compound
Resource: https://clue.io/

Up-regulated or higher (149):
- NOP14-AS1 (NOP14 antisense RNA 1)
- CASQ2 (calsequestrin 2)
- FGA (fibrinogen alpha chain)
- CCL25 (C-C motif chemokine ligand 25)
- CZIB (CXXC motif containing zinc binding protein)
- ARHGEF3 (Rho guanine nucleotide exchange factor 3)
- ATP11B (ATPase phospholipid transporting 11B (putative))
- RPA2 (replication protein A2)
- EDA (ectodysplasin A)
- CD40 (CD40 molecule)
- POP5 (POP5 ribonuclease P/MRP subunit)
- CHST5 (carbohydrate sulfotransferase 5)
- PLS1 (plastin 1)
- GID8 (GID complex subunit 8 homolog)
- ITGA10 (integrin subunit alpha 10)
- SNCA (synuclein alpha)
- PHGDH (phosphoglycerate dehydrogenase)
- AKAP8L (A-kinase anchoring protein 8 like)
- FBXO24 (F-box protein 24)
- ACP1 (acid phosphatase 1)
- KLHL21 (kelch like family member 21)
- TMEM39B (transmembrane protein 39B)
- CEACAM5 (CEA cell adhesion molecule 5)
- EPN2 (epsin 2)
- FNBP1 (formin binding protein 1)
- HLA-B (major histocompatibility complex, class I, B)
- DSC2 (desmocollin 2)
- ATG5 (autophagy related 5)
- SLC30A10 (solute carrier family 30 member 10)
- ALDOB (aldolase, fructose-bisphosphate B)
- ATP2B4 (ATPase plasma membrane Ca2+ transporting 4)
- IDH2 (isocitrate dehydrogenase (NADP(+)) 2)
- MAPKAPK5-AS1 (MAPKAPK5 antisense RNA 1)
- ABCA2 (ATP binding cassette subfamily A member 2)
- CASP10 (caspase 10)
- EP300 (EP300 lysine acetyltransferase)
- IARS1 (isoleucyl-tRNA synthetase 1)
- SPINK2 (serine peptidase inhibitor Kazal type 2)
- CD6 (CD6 molecule)
- CENPC (centromere protein C)
- CAT (catalase)
- FAM168B (family with sequence similarity 168 member B)
- TIGAR (TP53 induced glycolysis regulatory phosphatase)
- ENSA (endosulfine alpha)
- MELK (maternal embryonic leucine zipper kinase)
- ZNF91 (zinc finger protein 91)
- CASKIN2 (CASK interacting protein 2)
- STIMATE (STIM activating enhancer)
- ZNF821 (zinc finger protein 821)
- POLD4 (DNA polymerase delta 4, accessory subunit)
- CSHL1 (chorionic somatomammotropin hormone like 1)
- C5 (complement C5)
- COL11A2 (collagen type XI alpha 2 chain)
- EIF3A (eukaryotic translation initiation factor 3 subunit A)
- DCTD (dCMP deaminase)
- IGHM (immunoglobulin heavy constant mu)
- SLC38A6 (solute carrier family 38 member 6)
- NOL3 (nucleolar protein 3)
- LAMA3 (laminin subunit alpha 3)
- CEP68 (centrosomal protein 68)
- SPACA9 (sperm acrosome associated 9)
- FRS3 (fibroblast growth factor receptor substrate 3)
- RPL39L (ribosomal protein L39 like)
- ERGIC3 (ERGIC and golgi 3)
- CYP1A2 (cytochrome P450 family 1 subfamily A member 2)
- BFSP2 (beaded filament structural protein 2)
- BSPRY (B-box and SPRY domain containing)
- GADD45A (growth arrest and DNA damage inducible alpha)
- CHEK2 (checkpoint kinase 2)
- ACTN2 (actinin alpha 2)
- CCR3 (C-C motif chemokine receptor 3)
- RFX1 (regulatory factor X1)
- SNAPC3 (small nuclear RNA activating complex polypeptide 3)
- PKP3 (plakophilin 3)
- BTF3 (basic transcription factor 3)
- ZNF586 (zinc finger protein 586)
- ANKRD12 (ankyrin repeat domain 12)
- GAPDH (glyceraldehyde-3-phosphate dehydrogenase)
- APOE (apolipoprotein E)
- MIA2 (MIA SH3 domain ER export factor 2)
- MPC2 (mitochondrial pyruvate carrier 2)
- NREP (neuronal regeneration related protein)
- CASP6 (caspase 6)
- FSCN1 (fascin actin-bundling protein 1)
- SLC29A1 (solute carrier family 29 member 1 (Augustine blood group))
- ERLIN1 (ER lipid raft associated 1)
- ADCYAP1 (adenylate cyclase activating polypeptide 1)
- SIKE1 (suppressor of IKBKE 1)
- CTDP1 (CTD phosphatase 1)
- ARHGEF6 (Rac/Cdc42 guanine nucleotide exchange factor 6)
- TPM1 (tropomyosin 1)
- PODXL (podocalyxin like)
- C1orf56 (chromosome 1 open reading frame 56)
- CDHR1 (cadherin related family member 1)
- CLN3 (CLN3 lysosomal/endosomal transmembrane protein, battenin)
- UBE2L6 (ubiquitin conjugating enzyme E2 L6)
- CCDC144A (coiled-coil domain containing 144A)
- DVL1 (dishevelled segment polarity protein 1)
- CLU (clusterin)
- HSP90B1 (heat shock protein 90 beta family member 1)
- BBLN (bublin coiled coil protein)
- OSER1 (oxidative stress responsive serine rich 1)
- SSTR3 (somatostatin receptor 3)
- AGFG2 (ArfGAP with FG repeats 2)
- RITA1 (RBPJ interacting and tubulin associated 1)
- AMZ2 (archaelysin family metallopeptidase 2)
- DICER1 (dicer 1, ribonuclease III)
- CD81 (CD81 molecule)
- AKAP9 (A-kinase anchoring protein 9)
- ATG4B (autophagy related 4B cysteine peptidase)
- LOXL1 (lysyl oxidase like 1)
- EPAS1 (endothelial PAS domain protein 1)
- DECR2 (2,4-dienoyl-CoA reductase 2)
- WBP1L (WW domain binding protein 1 like)
- PLXNA1 (plexin A1)
- DENR (density regulated re-initiation and release factor)
- RFPL2 (ret finger protein like 2)
- CNTN1 (contactin 1)
- GPRASP1 (G protein-coupled receptor associated sorting protein 1)
- RETREG2 (reticulophagy regulator family member 2)
- GTPBP4 (GTP binding protein 4)
- SOX11 (SRY-box transcription factor 11)
- BRD3OS (BRD3 opposite strand)
- POLG2 (DNA polymerase gamma 2, accessory subunit)
- FCAR (Fc alpha receptor)
- CHAF1B (chromatin assembly factor 1 subunit B)
- CNGB3 (cyclic nucleotide gated channel subunit beta 3)
- CRTAP (cartilage associated protein)
- DYNC2LI1 (dynein cytoplasmic 2 light intermediate chain 1)
- BTNL2 (butyrophilin like 2)
- GDI2 (GDP dissociation inhibitor 2)
- CEBPB (CCAAT enhancer binding protein beta)
- EML3 (EMAP like 3)
- AURKA (aurora kinase A)
- PTK2B (protein tyrosine kinase 2 beta)
- CELF1 (CUGBP Elav-like family member 1)
- SLC22A1 (solute carrier family 22 member 1)
- PLSCR2 (phospholipid scramblase 2)
- CRB1 (crumbs cell polarity complex component 1)
- SLC38A7 (solute carrier family 38 member 7)
- CFH (complement factor H)
- JUN (Jun proto-oncogene, AP-1 transcription factor subunit)
- PRKAG2 (protein kinase AMP-activated non-catalytic subunit gamma 2)
- TMEM258 (transmembrane protein 258)
- HSPH1 (heat shock protein family H (Hsp110) member 1)
- PKLR (pyruvate kinase L/R)
- DPM2 (dolichyl-phosphate mannosyltransferase subunit 2, regulatory)
- CGREF1 (cell growth regulator with EF-hand domain 1)
- VEGFA (vascular endothelial growth factor A)

Down-regulated or lower (66):
ATP2B1, AMDHD2, DYRK1B, NPAS2, BHLHE40, NRG1, NALF2, GJB3, PPP6R1, APOC1, GTF3C2, CCDC81, ECPAS, COPS7B, ITFG1, GZMM, RAB3GAP2, PCDHA10, COPS3, BBS4, KIAA0319L, ADAMTS7, CALU, LRP3, DDIT4,
EFHD1, ATRX, MTMR7, NOS3, ADAP2, BCKDHB, ITCH, B4GALT7, ARHGAP35, NR3C1, EPB41L1, EPAS1, IPO7, LINC01565, COPS8, NUDT21, RAC2, ELK4, BZW1, SMNDC1, CHRNA3, CFLAR, GCLC, TCOF1, EFCAB11,
TEAD3, ADCK2, FAM153A, CARMIL1, LDAH, DSP, CACNB2, BCLAF1, DPT, FAM13A, TRIB1, KCNA6, ASMT, BAHCC1, FAM149B1, MRPL19
